Organism: Mus musculus
Source: Enrichr library RummaGEO DrugPerturbations 2025
Set type: genes differentially expressed after treatment with a drug or compound
Resource: https://rummageo.com/

Up-regulated or higher (919):
Bmp1, Mydgf, Gmpr, Mien1, Syp, Rbfa, Stk11, Sart1, Tmem175, Arpc3, Col16a1, Miip, Tbl3, Man2b1, Slc26a4, Rps6kb2, Dusp1, Nacad, Anapc2, Lrrc27, Gorasp1, Adamts10, Pik3cd, Ppp1r14b, SLX1A,
Ddx25, Col4a2, Tceal5, Tgfbr3l, Uqcr11, Ptpn21, Mfge8, H13, Gtf3a, Hemk1, Stoml2, Trir, Tie1, Adcy6, Npdc1, Col11a1, Snx21, Denr, Kif26a, Mpc1, Repin1, Plekha7, Rprm, Pfdn5, Sh2d3c,
Dmac1, Apex1, Mvb12a, Il17d, Dhtkd1, Col7a1, Fpgs, LTO1, Fbxo27, C1qtnf4, Ppm1m, Dus2, Serf2, Arhgef1, Anp32b, Usp43, Swi5, Mus81, Adss2, Preb, Acd, Adck5, Cbln1, Ddx55, Atp5f1d,
Xylt2, Dalrd3, Snx32, Snrnp70, Akt1s1, Pnkp, Frat2, Tceal1, Rsrp1, Camk1, Ntmt1, Anapc5, Fzd9, Ndufa5, Sord, Yeats2, Ly6h, Akr7a5, Gpr19, Ddx49, Ninl, Szt2, Zfp316, Clasrp, Ap2s1,
Nop53, Dnajc30, Cc2d1b, Stxbp2, Klc4, Dipk1a, Scg5, Tctn1, Tysnd1, Sox8, Abhd17a, Ufsp1, Rgs11, Apoe, Hook2, Dgkz, Cdk9, Ndufa6, Edc4, Vstm2b, Katnb1, Arl2, Cisd3, Timm10, Snapc4,
Eef1d, Plcd3, Fam53a, Psmg4, Mppe1, Vcf1, Cox5b, Psen2, Dpm3, Col2a1, Map2k2, Nrbp1, Acot7, Tmem42, Aspscr1, Tbc1d17, Fgf15, Rpl36, Bola1, Dnmbp, Arap1, Unc45a, Rpl19, Taf11, Pla2g4e,
Mgst3, Rnaseh2a, Myg1, Coq9, Ovca2, Slc75a1, ZNF839, Phf24, Elmo3, Ivd, Fcgrt, Mthfr, Kctd15, Ushbp1, Porcn, Ncbp2as2, Cox7c, Usp36, Camk2n2, Ap2m1, Jag2, Klhdc4, Ankrd35, Gfra4, Arhgef19,
Efcab3, Fuz, Sema4f, Col5a3, Cep131, Cacnb3, Cercam, Cenpb, Zbtb48, Akr1a1, Phf13, Hes5, Rundc3a, Suds3, Btg2, Rab3a, Lrrc73, Arhgdig, Gadd45gip1, Mlh1, Ctsa, Matk, Grin2c, Tcea2, Gga1,
Dus3l, Sem1, Mrps12, Tram1l1, Tmem242, Tarbp2, Wscd1, Tars2, Zfand2b, Ptms, Vstm5, Dnpep, Dusp28, Slc17a7, Cox8a, Nipsnap1, Bin3, Hnrnpl, Nectin4, Ntng2, Paqr6, Atg4d, Smyd2, Hexim1, Mrpl34,
Zfp219, Slc35b2, Hps1, Ankrd27, Galt, Nr4a1, Tnnt2, Pgls, Atp6v0c, Myl12b, Zfp513, Zranb1, Bdh1, Ankrd13d, Myl6b, Dctn2, Dvl1, Iffo1, Tceal9, Trp53i13, Ercc2, Fkbp8, Aldoc, Gfus, Surf1,
Gnb2, Col5a1, Ybx2, Lamc1, Adcy7, Fbxw9, Rccd1, Npr2, Amdhd2, Lpcat4, Pih1d1, Cabp1, Abca7, Borcs5, Ephb6, Ankzf1, Stx2, Nectin2, Mcrip1, Pafah1b3, Atp5me, Rps23, Rps16, Atp23, Enoph1,
Vill, Evc, Shf, Ccdc22, Gpx4, Arid5a, Cnot10, Hexd, Irf2bp2, Zfp593, Cdk11b, Ier5l, Jak3, Tmem218, B3gat1, Pycr3, Pusl1, Acyp1, Grk3, Eng, Echdc2, Psme1, Polr3h, Mon1a, Csrnp2,
Bloc1s5, Snap47, Maz, Emc1, Ndufb11, Psmb10, ZNF395, Sdhaf1, Prex1, Nkx6-2, Snx15, Fuom, Pik3r6, Plekhh3, Socs3, Hspbp1, Tmem19, Rpl11, Sod1, Mical1, Plcd1, Adamtsl2, Zbtb49, Col11a2, Sigirr,
Ybx3, Ndufb10, Snrpd1, Whr1, Mrpl55, Stradb, Emc9, Colgalt1, Arl6ip4, Tmem145, Mrps21, Map3k21, Casp7, Tsr3, Mrpl58, Mtfp1, Rtn1, Psmb3, Cuedc1, Rps13, Tcap, Rps6kl1, Exosc5, Ajm1, Trim39,
Stub1, Med10, Plxnb1, Tfeb, Asl, Gpr37l1, Nphp3, Neurl1a, Ehbp1l1, ZNF707, Ifitm10, Phka2, Mapk7, Fam98c, Pnck, Thap11, Speg, Dffb, Pth1r, Ndufb7, Pex39, Ier3, Card10, Timm8b, Apold1,
Bag1, Zbtb43, Bcdin3d, Zkscan2, Atp8b2, Bicdl1, Egr2, Acta1, Tbcb, Mvk, Bhlha9, Adnp2, Cntrob, Edf1, Gfm2, Siva1, Hsf4, Aars2, Rcc2, Clk3, Ccdc120, Zfyve28, Smim19, Ldhd, Pafah2,
Rft1, Arrdc1, Ptprh, Smg9, Selenoh, Uri1, Slc27a1, Ubald1, Stmn3, Trim11, Gatd3a, Naglu, Gemin7, Dhx34, Fbll1, Sik1, Ano8, Fbl, Cyth2, Tagln3, Fbn1, Bsg, Acad10, Tex264, Rpl23,
Llph, Amotl2, Gnas, Polr2e, Cdc25b, Grp, Vars2, Trnau1ap, Dvl2, Slc16a11, Rpp21, Glis2, Mid1ip1, Paqr7, Epop, Lsm7, Rpl18, Rflnb, Use1, Mtmr14, Prr7, Faah, Dnase2a, Ppp2r5b, Cdk5rap3,
Fis1, Chkb, Tcf3, Nsmf, Gadd45b, Gipc1, Phf21b, Ypel3, Zfp512b, Kcnh3, Col6a6, Dexi, Slc9a8, Uqcrq, Tm7sf2, Trappc6b, Pkn1, Il5, Ndufs5, Cchcr1, Phlda1, Lypla2, Atp6v0b, Myadml2, Fam229b,
Col26a1, Coq8b, Csmd2, Eid2, Abhd11, Fam193b, Mpp3, Smim12, Crocc, Rras2, Glrx5, Limk2, Haus5, Tmem181a, Kmt5c, Cwh43, Ccdc184, Pkp3, Slc68a1, Riox1, Rp9, Zfp523, Cfap20, Tmem254, Naxe,
Rpl4, Strc, Rnasek, Eml2, Man2c1, Capn12, Cavin3, Pamr1, Selenow, Cbx8, Cck, Ilkap, Gmppa, Pcdhgc4, Tinf2, Egr4, Cpne1, Uap1l1, Tspoap1, Hdac3, Rhbdl1, Smdt1, P4htm, Actr1b, Nckap5l,
Ice1, Slc25a1, Rassf1, Mccc2, Ngrn, Nek8, Dll4, Dock6, Rai14, Pan2, Atp6v1f, Col15a1, Dohh, Rnf187, Alkbh2, Gatb, Sirt7, Pcyt2, Atp6v0d1, Slc25a4, Jund, Necab3, Olfm2, Npas1, H2ax,
Zfp787, Ovgp1, Washc1, Mrpl54, Sst, Hnrnpdl, Necap2, Entpd6, Hdac7, H1f10, Fbxo2, Trmt1, Cst6, Atraid, Abtb1, Rps27a, Flot1, Ubxn1, Higd2a, Snrpc, Gramd1a, Slc26a8, Zkscan17, Bbc3, Fkbp3,
Gls2, Lmna, Spg7, Dusp26, Nelfe, Saysd1, Zfp90, Clpp, Atxn7l2, Sema4c, Ttc9b, DYNLT2, Rab34, Rcor2, Tbkbp1, Ninj1, Flywch2, Tomm40, Crhr1, Agrn, Nrbp2, Dapk3, Leng9, Zfr2, Ctnnbip1,
Cspg4, Znhit2, Akap8l, Tmem191, Ddr1, Zfp524, Atp13a1, Sars2, Izumo4, Ephb3, Vps37d, Fads3, Bscl2, Zfp653, Tomm6, Atp5if1, Dact2, Abcb9, Tmem234, Shfl, Vps25, Igsf8, Commd5, Naa10, Gusb,
Ctsz, Sdsl, Macrod1, Lnx1, Kcnmb4, Plk3, Nudc, Brat1, Vma12, Nop10, Ltbp3, Kptn, Entrep3, Rnpepl1, Ppia, Ehmt2, Mtg2, Gas6, Bcan, Psd, Igfn1, Slc25a18, Mtfr1l, Ccdc149, Myl6,
Rtbdn, Rasl11b, Tfr2, Med11, Drap1, Ints7, Pmvk, Fam3c, Scly, Mrps34, Cxadr, Junb, Vps37b, Pgap3, Sdhb, Chchd6, Hmg20b, Rab4b, Rpl8, Nat9, Mast1, Chchd10, Adamts16, Mrgbp, Ppdpf,
Pmm1, Wtip, Cort, Jun, Plk5, Fcho1, Cldn5, Gtpbp6, Josd2, Stard10, Pdxp, Mdk, Zscan21, Lsm4, Galk1, Inppl1, Rgl2, Trnp1, Surf2, Zfp467, Cul9, Adam33, Nxph3, Maged2, Coa3,
Gimap1, Rbm3, Tk2, Efs, Shc2, Mrpl11, ZNF444, Cox19, Inha, Kazald1, Ppp1r11, Gpr62, Dennd6b, H2aj, Prpf40b, Trpm4, Tbc1d10b, St6galnac6, Erp29, Bcl7c, Arc, Fxyd7, Arhgef2, Dctpp1, Col6a2,
Stk11ip, Fmnl3, Ppan, Cirbp, Ldlr, Cebpd, Wdr83, Mif, Thap3, Dxo, Ring1, Mrpl57, Cox6a1, Abhd16a, Atp13a2, Rpl29, Cib2, Kcnt1, Trmt2a, Spout1, Klhdc8a, Ccdc61, Elob, Upf3a, Rnf114,
Sac3d1, Azin2, Slc25a10, HLA-DMA, Unc119, Nprl3, Neil1, Tle5, B3gat3, Rtel1, Krabd3, Pcsk1n, Ppt2, Brk1, Actr3b, Pcbp1, Apba3, Cdkn1c, Rex1bd, Rela, Fos, Dus1l, Ssh3, Anapc7, Hacl2,
Fbxo44, Pcsk4, Cfap410, Rce1, Polr2i, Thsd1, Polr1d, Dnase1l1, Ndufa1, Cep164, Atg2a, Serpinc1, Hdac6, Acsbg1, Phf23, Gale, Arfgap1, Eif1ad, Tst, Recql5, Aacs, Slc25a28, Lin7b, Celsr3, Lama5,
Chadl, Gpr162, Ocel1, Rtn2, Zfp821, Serp2, Tmem39b, Avpi1, Clta, Vars1, Pacsin3, Dcaf15, Cwc27, Tuba1b, Egfl7, Cdk10, Crlf2, Imp3, Pcbp4, Mrps9, Nt5m, Asb16, Sirt4, Pex7, H2ac19,
Lrrc45, Tpgs1, Per1, Plec, Fmc1, Puf60, Tmem240, Tle2, Ccn1, Cuta, Atp5po, Haghl, Espn, Bin2, Ankrd16, Rhov, Lrrc40, Uchl1, Alkbh4, Galns, Ift172, Eml3, Fndc4, Rplp2, Alkbh7,
Slc4a3, Col6a1, Tmem120b, Ddrgk1, Bend3, Myh2, Banf1, Caprin2, Mmp9, Lbx2, Nanos2, Cuedc2, Pccb, Ier2, Htatsf1, Atxn7l3, Myh7b, Obsl1, Mrps26, Dele1, Clec2l, Nt5c, Tada2a, Idua, Ak1,
Nhp2, Ddt, Ndufs6, Nfkbil1, Tmem223, Pkdcc, Llgl1, Nudt18, Cyp46a1, Arf5, Unc13b, Pwwp3a, Tmem44, Plscr3, Nenf, Ulk3, Stoml1, Fbxl6, Ndufa13, Acbd6, Fbxl19, Arhgap22, Dhx35, Ap1g2, Trem2,
Mex3d, Ndn, Hcrt, Ppox, Ppp1r1a, Anks6, Hes6, Stmn1, Ptov1, Bex2, Neurl2, Vwa5b2, Cox6a2, Fars2, Ltbp4, Gpr135, Lrsam1, Mad2l2, Ppib

Down-regulated or lower (1006):
4833439L19Rik, Aak1, Abat, Abca5, Abca9, Abcb7, Dcc, Abhd6, Abi1, Abl2, Acmsd, Acox1, Acsl3, Acsl4, Acvr1c, Adam10, Adcy9, Add2, Adgrl4, Afdn, Aff2, Aff4, Aftph, Ago2, Ago3,
Ahcyl2, Ak3, Akap10, Akap11, Akap6, Akap9, Akt3, Alcam, Alg10, Alg11, Alkbh8, Amer2, Amot, Anapc1, Ankhd1, Ankib1, Ankrd12, Ankrd17, Ankrd33b, Anks1b, Ankub1, Anln, Ano3, Ap1g1, Ap3b1,
Apc, Appbp2, Aqr, Arcn1, Arfgef1, Arfgef2, Arfgef3, Arhgap31, Arhgap5, Arhgef12, Arid2, Arid4a, Arid4b, Arih1, Ark2c, Arl5b, Arpc2, Arrb1, Asap2, Ash1l, Atf2, Atf6, Atg2b, Atm, Atp13a3,
Atp2a2, Atp2b1, Atp2c1, Atp7b, Atp8a1, Atrn, Atrx, Atxn1l, Atxn2, Avl9, Bach2, Bag4, Bbx, Bcar3, Bcl2, Bclaf1, Bcor, Bdnf, Bdp1, Bhlhe40, Bicd1, Bltp1, Bltp3b, Bmpr2, Bnip3,
BOD1L1, Bpnt2, Bptf, Braf, Brd8, Brwd3, Btaf1, Bzw1, C2cd3, Cab39l, Cachd1, Cacna2d1, Cacnb4, Cadm2, Calr, Camk4, Camsap2, Canx, Capn7, Caprin1, Carnmt1, Cbfa2t3, Cbl, Cbll1, Ccar1,
Ccdc127, Ccdc186, Ccdc50, Ccdc6, Ccdc88a, Ccnd1, Ccnd2, Ccnt1, Ccser2, Cdc37l1, Cdc42bpa, Cdc73, Cdh11, Cdh2, Cdh8, Cdk13, Cdk7, Cdyl2, Cep120, Cep126, Cep170, Cep350, Cers6, Cfap97, Chd2,
Chic1, Chpt1, Ciita, Ckap5, Clasp2, Clcn3, Clint1, Clip2, Clmn, Clock, Cltc, Cnksr2, Cnot1, Cnot6l, Cntn1, Cobl, Colec12, Cop1, Copa, Copb2, Cpeb2, Cpeb3, Cpsf6, Creb1, Creb3l2,
Crebrf, Crybg3, Csde1, Csnk1a1, Csrnp3, Ctdspl2, Ctnna1, Cttnbp2nl, Cul3, Cul4b, Cyfip1, Cyp19a1, Cyria, D5Ertd579e, D630045J12Rik, Daam1, Dbt, Dcaf1, Dcbld2, Dclk1, Dctn4, Ddx3x, Ddx6, Dennd4a, Dennd5b,
Deptor, Dgkh, Dgki, Dhx15, Dhx29, Dhx9, Diaph2, Dio2, Dip2c, Dlg1, Dmxl1, Dmxl2, Dnah11, Dnah6, Dnai4, Dnajb9, Dnajc1, Dnajc3, Dnajc6, Dnttip2, Dock1, Dock10, Dock4, Dock9, Dok6,
Dpf2, Dpp8, Dpy19l3, Dstyk, Dtna, Dusp4, DYNLT2, Dyrk1a, Dzank1, E2f3, Edem3, Edil3, Eea1, Efcab14, Efhb, Egfr, Lbp, EIF2S3, Eif3a, Eif4g2, Eif5a2, Elapor2, Elavl1, Elmod1, Elovl6,
Eml5, Emsy, Enah, Enc1, Enpp5, Entpd1, Epha4, Epha6, Epha7, Epm2aip1, Eps15, Eps8, Erbb4, Erc1, Erc2, Esf1, Etf1, Etnk1, F13a1, F2rl2, F8, Fam107a, Fam120a, Fam120b, Fam120c,
Fam135b, Fam13b, Fam168a, Fam171b, Fam53b, Fam8a1, Fam91a1, Fat3, Fbxl5, Fbxo11, Fbxw11, Fem1b, Fer, Fgd4, Fgd6, Fgf14, Fgf2, Fgfbp3, Fhip1b, Fktn, Flrt3, Fmnl2, Fndc3a, Fnip1, Folh1,
Foxn3, Foxp1, Frmpd4, Fryl, Fsd1l, Fubp1, Fut9, Fzd3, G3bp2, Gabpa, Gabra2, Gabrb1, Gabrb2, Gabrg3, Gad2, Galnt13, Galnt7, Gapvd1, Garem1, Gatad2b, Gcc2, Gclm, Gcnt2, Gdap1, Gfod1,
Gid4, Glrb, Glul, Gnaq, Gng12, Gnptab, Golga3, Golph3, Gpalpp1, Gpbp1l1, Gphr, Gpm6b, Gpr155, Gpr158, Gpr17, Gprin3, Gramd1b, Gria2, Grm3, Grm7, Gsk3b, Gspt1, Gtf3c3, Gucy1a2, Gulp1,
Hacd2, Heatr5a, Heatr5b, Hectd1, Hectd2, Helz, Herc2, Hhip, Hipk1, Hipk2, Hipk3, Hivep1, Hivep2, Hivep3, Hmox1, Homer2, Cpd, Hook3, Hsd11b2, Hsp90ab1, Hsp90b1, Hspa13, Hspa4, Hspa4l, Hspa5, Hspa8,
Hsph1, Htr2a, Htra1, Hycc2, Hyou1, Ide, Igf2, Igsf11, Igsf9b, Ikzf5, Il1rap, Il6ra, Il6st, Impg1, Inhba, Inka2, Ints8, Ipmk, Ipo7, Iqgap2, Itch, Itgav, Itgb1, Itpr1, Itprid2,
Itsn1, Itsn2, Iws1, Jak1, Jam2, Jcad, Jmjd1c, Jmy, Kank1, Kcna1, Kcnab1, Kcnd2, Kcnh5, Kcnh7, Kcnj2, Kcnj6, Kcnq3, Kctd1, Kctd16, Kctd8, Kdm5a, Kdm5b, Kdm5c, Kdm7a, Khdc4,
KIAA2012, Kidins220, Kif1b, Kif20b, Kif21a, Kif2a, Kif3a, Kif5b, Kifbp, Kitl, Klf12, Klhdc10, Klhdc7a, Klhl11, Klhl2, Klhl9, Kmt2c, Kpna1, Kpna3, Kpna4, Kpnb1, Krit1, Ktn1, Lancl3, Larp4,
Lcor, Lgalsl, Limch1, Lin54, Lipa, Lmbrd2, Lnpep, Lnpk, Lpgat1, Lrba, Lrp1b, Lrp6, Lrrc58, Lrrc7, Lrrc8b, Lrrc8c, Lrrk2, Lrrn1, Lrrn3, Lrrtm2, Luzp1, Lyst, Lztfl1, Magt1, Mamld1,
Man1a2, Map2, Map3k13, Map3k19, Map4k3, Mapda, Marchf7, Mat2a, Pcm1, Mbd2, Mbd4, Mbnl1, Mbnl2, Mctp1, Mdga2, Mecp2, Med13, Med14, Mef2a, Megf10, Mertk, Mettl16, Mettl3, Mex3c, Mfap3,
Mga, Mib1, Mical2, Mid2, Mims1, Minar1, Mindy2, Mki67, Mkln1, Mlec, Mllt3, Mmgt1, Mmp16, Mpdz, Mphosph8, Mprip, Mrpl50, Mrtfb, Mtf1, Mtmr2, Mtmr4, Mtmr9, Mtpn, Mtrex, Mtus1,
Myo5a, Myo9a, Naa15, Naa25, Naaladl2, Nalcn, Nbea, Nbeal1, Nbr1, Ncam2, Nck1, Nckap1, Ncoa2, Ncoa7, Ndst1, Nebl, Nedd4, Nedd4l, Nek7, Neo1, Neurod6, Nexmif, Nf1, Nfat5, Nhs,
Nhsl2, Nipbl, Nkrf, Nktr, Nlgn1, Noct, Nopchap1, Npat, Npc1, Npepps, Nr2c2, Nr3c2, Nr6a1, Nrcam, Nrip1, Nrp1, Nrxn3, Nsd1, Nsd2, Nsd3, Ntmt2, Ntrk2, Ntrk3, Nuak1, Nufip2,
Nup153, Nwd1, Ogfod1, Onecut2, Opa1, Oprd1, Osbpl3, Osbpl8, Osmr, Otud6b, Pabpc5, Pafah1b1, Pak2, Pak3, Pank3, Papola, Papolg, Pag1, Paqr3, Paqr8, Pard3, Pbrm1, Pcdh11x, Pcdh17, Pcgf3,
Pclo, Pcnx1, Pde1c, Pde4b, Pde7b, Pdgfra, Pdia3, Pdia4, Pdlim5, Pdp1, Pdpk1, Pds5b, Pdzd2, Pdzd8, Pfkfb3, Pfkp, Pgap1, Pgm2l1, Phactr4, Phc3, Phlpp1, Pias2, Picalm, Pigg, Pign,
Pik3c2b, Pik3ca, Pikfyve, Pip4k2a, Pisd, Pitpnb, Pitpnc1, Pja2, Plaa, Plcb1, Plcl1, Plcl2, Plcxd3, Plppr5, Plxdc2, Pnpla8, Polr2b, Pphln1, Ppig, Ppm1e, Ppp1r12a, Ppp1r15b, Ppp1r16b, Ppp1r9a, Ppp2r2a,
Ppp2r3a, Ppp2r5e, Ppp3ca, Ppp4r3b, Pptc7, Prex2, Prickle2, Prkaa2, Prkar2a, Prkca, Prkg1, Prpf40a, Prr14l, Prrc2c, Prrg1, Psd3, Psen1, Ptbp3, Ptch1, Pten, Ptgs2, Ptp4a2, Ptpn4, Ptpn9, Ptprd,
Ptprj, Ptprz1, Pum1, Pum2, Pura, Purb, Pygo1, Qki, Qser1, Rab10, Rab22a, Rab30, Rab39b, Rabgap1, Rabgap1l, Rac1, Rad21, Ralgapa1, Ralgapb, Ranbp2, Rapgef2, Rapgef4, Rasgrp1, Rb1, Rb1cc1,
Rbbp5, Rbm27, Rbm41, Rc3h1, Rcan2, Reps2, Rfx4, Rgs17, Rgs7bp, Rgs8, Rnf150, Rnf168, Rnf217, Rnf4, Ro60, Rock2, Rora, Rpgrip1l, Rps6ka3, Rps6kb1, Rrm1, Rsbn1, Rsf1, S100pbp, Sacs,
Samd12, Samd4, Sbno1, Scaf11, Scaf8, Scai, Scaper, Scarb2, Scg2, Scn2a, Scn3b, Sec23a, Sec23ip, Sec63, Secisbp2l, Sel1l, Selenop, Sema3c, Sema3d, Senp2, Senp6, Senp7, Septin7, Serpine1, Sertad4,
Sesn3, Setd7, Sf3b3, Sfpq, Sgip1, Sgk3, Sgms1, Sgsm1, Sh3pxd2b, Shprh, Sik2, Skil, Slc24a2, Slc2a13, Slc38a6, Slc39a10, Slc41a1, Slc41a2, Slc4a10, Slc4a4, Slc7a14, Slc7a2, Slc8a1, Slc9a7, Slk,
Slmap, Smad3, Smad4, Smarca5, Smarcad1, Smc3, Smchd1, Smcr8, Smg7, Snap29, Snrnp200, Sntb2, Snx13, Snx14, Snx27, Snx30, Socs7, Son, Sorbs1, Sorl1, Sort1, Sos1, Sos2, Sp3, Spag9,
Sphkap, Spire1, Spred1, Spred2, Spred3, Sptbn1, Srgap2, Srpk2, Srsf10, Ssh2, St13, St6gal1, St8sia2, St8sia3, Stag2, Stam, Stam2, Steap2, Stim2, Rp2, Stk32a, Stk39, Stk4, Ston1, Stox2,
Strn, Strn3, Stt3a, Stxbp3, Stxbp5, Stxbp5l, Sugt1, Sv2b, Sv2c, Svil, Syncrip, Syne1, Synj1, Synj2, Syt14, Sytl5, Tacc1, Taf1, Taf3, Taok1, Tax1bp1, Tbc1d31, Tbc1d4, Tcaf1, Tcf20,
Tcf7l2, Tcn2, Tcp11l1, Tead1, Tenm1, Tes, Tfcp2l1, Tgfbr1, Tgfbr3, Thoc2, Thsd7a, Ticam1, Timp3, Tjp1, Tlcd4, Tm9sf3, Tmcc1, Tmcc3, Tmed2, Tmed7, Tmem106b, Tmem170b, Tmem215, Tmem245, Tmem33,
Tmf1, Tmod2, Tnks, Tnks2, Tnpo1, Tnpo3, Tnrc6b, Togaram1, Top1, Top2a, Top2b, Tox4, Tpp2, Tpr, Traf6, Trappc10, Trim2, Trim33, Trim9, Trip11, Trip12, Trpc5, Ttbk2, Ttc3, Ttc39b,
Ttc9c, Ttll7, Tubgcp5, Tug1, Tulp4, Tut7, Uba6, Ubash3b, Ube3a, Ube3c, Ube4a, Ubn2, Ubqln1, Ubr2, Ubr3, Ubr5, Ubtd2, Ubxn2b, Ubxn7, Uggt1, Uhmk1, Ulk2, Unc79, Unc80, Upb1,
Upf2, Uprt, Usf3, Usp15, Usp32, Usp34, Usp45, Usp47, Usp48, Usp53, Usp7, Usp9x, Utrn, Vcan, Vcl, Vcpip1, Virma, Vps13a, Vps13b, Vps13c, Vps13d, Vps35, Vps37a, Wac, Wapl,
Washc4, Wdcp, Wdr26, Wipf3, Wnk1, Wnk3, Wnt2b, Wwp1, Xiap, Xkr4, Xpo7, Xpr1, Yipf6, Ylpm1, Yme1l1, Ythdc1, Ythdf3, Zbtb11, Zbtb20, Zbtb33, Zbtb37, Zbtb38, Zbtb41, Zbtb6, Zcchc24,
Zdhhc9, Zfc3h1, Zfhx4, Zfp106, Zfp143, Zfp148, Zfp207, Zfp24, Zfp280c, Zfp462, Zfp704, Zfp770, Zfp800, Zfr, Zhx1, Zhx2, Zhx3, Zic1, Zmpste24, Zmym4, ZNF180, ZNF280B, ZNF292, ZNF397, ZNF644,
Zswim6, Zup1, Zyg11b, Zzef1, Zzz3

Gene set: GSE80446 2 V 1 ANAKINRA MOUSE
Study: GSE80446
